# PPP4R3A

Organism: Homo sapiens
Source: Harmonizome dataset LINCS L1000 CMAP CRISPR Knockout Consensus Signatures
Set type: gene perturbation
Association: gene-gene associations by differential expression of gene A following perturbation of gene B
Measurement: gene expression by L1000 assay

protein phosphatase 4 regulatory subunit 3A (NCBI Entrez Gene Database, 55671)

Increased expression (250):
AKR1B10, FABP7, CLEC2B, KLF6, F2RL1, CRK, ABLIM1, CXCL8, S100P, TM9SF3, CD40, CA2, DHRS2, ANXA3, TNFSF10, SPON1, CRYAB, IFI27, ZDHHC6, GAB2, PLP1, SLC7A11, HSPD1, ME2, KIF5C,
GPM6B, GPRC5A, PMP2, SERPINB5, ITGA6, ARHGEF3, WFDC2, HACD3, TACSTD2, F3, NRCAM, AOC1, BAALC, ATF3, EDN3, PTHLH, CADM1, TSPAN8, TPD52, MTUS1, SST, MSX1, TPD52L1, FZD6, TM4SF1,
LY96, IL1R2, ELL2, TMOD3, CDKN1A, HMOX1, GSN, EXOC5, MECOM, CSTB, CCNG1, RNASET2, NCOA4, EIF5A, AK4, EGR2, ISG20, LY6D, GNA13, XIC, SERPINA3, SLPI, CPE, CLIC5, SORD,
ATP5F1C, AGPS, HP, GASK1B, YIPF5, PTBP3, TENT5A, ID3, HSP90AA1, HSPA2, MYOF, MVP, ALCAM, MAP1LC3B, RASSF2, RELB, ADPRM, PAK1, HIGD1A, KLK10, SELENOP, KLK5, GABPB1, BCL2A1, MCL1,
ZMAT3, SRPX2, BHLHE41, ATP6V1C1, CD59, SLC2A5, CXADR, PUF60, ANXA1, SCRG1, REEP5, DKK1, MXI1, DCHS1, CD93, CALCRL, NFKBIA, FOSL2, PEA15, IFI16, STX12, INSR, PRKCH, GPC3, CLDND1,
SELE, ADAM10, KRT13, GLIPR1, PRNP, CLTB, JUNB, ACKR3, PTPRZ1, DUOX2, TP53I3, MMP10, BMP2, TNNC1, CHMP2B, CDC123, KLK6, S100A10, MGP, LAMC2, GATA6, HEY1, KPNA4, ARID4A, RCN2,
CFI, TGFBR2, SPINK1, GNAS, LMO2, SPRR3, HSPE1, TMPRSS4, S100B, RAB11FIP1, KRT6A, RGCC, GABRP, NAPG, CLNS1A, TSC22D2, TMEM100, HIPK3, DOK5, AGT, NDRG4, EIF5, MALL, ODAM, SOX17,
GATM, KYNU, FCGBP, KLK7, DEFB1, GHITM, SNX5, EMP1, GLRX3, RIPK2, TCTN3, LGALS13, RDX, PALLD, PDE4B, MRPS28, SULT1C2, GSTO1, TRAF3IP2, GDI2, ADA, NSA2, SHOC2, AMDHD2, HBB,
ATP6V0E1, ATP9A, AKR1C3, CLCA4, CTTN, FDX1, OPHN1, NMB, WWTR1, MATN2, STON1, WAPL, ATP1B3, SELENOT, RSL24D1, MARCHF5, HOXB7, SCARB2, SERPINA1, CHPT1, CD34, HBEGF, FAM107A, ZSCAN31, IL18,
CH25H, KIN, POLDIP2, PSMD10, SCG5, COQ8A, RAB32, DMAC2L, GCNT3, MRPL19, PIGP, SELL, RSL1D1, USP14, NR3C1, SNCA, TSLIG2, SPP1, C21orf91, ATG5, MAGT1, CCT4, PEBP1, SKAP2, HSPA8

Decreased expression (249):
TSPAN4, GAS1, TMEM158, SPRED2, DNMT3A, DDAH1, FASN, FST, AGRN, DEGS1, LY6E, HMGB3, SLC3A1, BASP1, XPO7, MYBL1, THY1, RPS4Y1, FADS1, POLR2L, FAM13A, IL7R, SDC1, AMIGO2, PRKAR2B,
FBLN1, PLAAT4, ADARB1, RAPSN, TMSB15A, ADCY1, P4HTM, NETO2, MMP1, HS2ST1, PDGFC, CXCL9, ANPEP, CEBPA, KANK2, PDGFRA, DPYD, CROCCP2, PDGFRL, NELL2, SLC6A8, CDC20, TPSAB1, FXYD2, GSE1,
DGKZ, PKD2, TFPI2, DIPK1A, FBP1, DCXR, NVL, MMP9, MFHAS1, PLXNB2, CD320, ABCC4, CCL5, TOX3, KIF20A, PLCB3, NUP210, ISYNA1, SSBP2, SYNE2, CDC7, AGR2, SEMA4C, CCNA2, HOXC10,
MLPH, RAMP1, GNG11, LDOC1, COL6A3, ELOVL6, RIN2, AKR7A2, ESPL1, INTS1, MTMR1, SELENBP1, SMYD3, GREM1, PHTF2, RERE, RTN3, RXRA, PTK2, NT5E, WASF1, HECTD4, SERPINF1, RTN2, TNC,
ASPN, CRISP3, TSPAN12, RACGAP1, DNMT1, PTK2B, KAT2B, SKIC2, CHKB, CLGN, AQP3, CRY1, STEAP3, NUDT11, DCLK1, NBEA, IKZF1, LPAR1, FEN1, GUSB, LOXL2, FBN2, ECT2, VARS1, LIN28A,
TIMM17B, ENTPD4, ADGRF5, LMNB2, FSTL1, NAA40, ZMIZ1, NANOG, TM7SF2, SERPING1, ZNF217, RBPMS, SPON2, IGFBP5, PLXNA1, KLF11, ZBTB18, POLE, TAPBP, CDC25B, ABCC3, CXCL14, GFOD3P, SREBF1, EML3,
VIM, DPYSL2, PTMS, CXCL12, SLC4A2, PNKP, OVGP1, NPY1R, LAMA5, MAOA, INSIG1, WDTC1, SLC35E2B, ZNF329, ABCA2, GCHFR, SYNGR3, LAMB2, C6, LBR, TNS3, TECR, TSPAN9, CD81, CSAD,
CLEC1B, NXN, GLS2, WWC3, POU5F1B, DLG3, NPM3, SEMA3C, SKP2, SIX2, SLC37A4, FGFR3, CCL19, TIMM22, HTRA1, MTCL1, IGFBP4, HOXC6, DPM3, PLAT, BPHL, MAN1C1, ACADVL, LAMC1, EMP3,
CCDC92, KRT18, PHLDA1, IGSF3, GTPBP1, BCL2L1, DNMT3B, CDK13, MOK, TROAP, UBA1, CHN1, TES, FAM193B, BICC1, SLC2A4RG, TNS1, TIMP3, VEGFA, PIP, BCAT2, SLC7A8, NTS, SLC20A1, S100A4,
TOB1, BRD3, AP2S1, ICMT, PCOLCE, TRIB2, ITGB5, KCND3, FAAH, TLN1, BSG, RRS1, PHLDA2, ZBTB7A, ADAM9, SMC1A, NR2F1, ZNF580, CCL13, TBC1D4, C2, LTBP1, MICAL1, AGTR1

Link: https://ncbi.nlm.nih.gov/gene/55671
